Experiment: FOXQ1 OE HUVEC HUMAN GSE79306 RNASEQ DOWN
Species: Homo sapiens
Database: ChEA3 benchmark signatures
Content: genes that go down after a single transcription factor is knocked out, knocked down or overexpressed (GEO study)

Genes (458):
A2M, AARS1, ABI3BP, ABLIM1, ACE, ACO2, ACTB, ACTR1A, ACTR2, ADAR, ADGRA2, ADGRG6, AFF1, AHR, ALCAM, ALDH1A1, ANGPT2, ANKHD1-EIF4EBP3, ANP32A, ANP32B, ANXA5, AP1G1, AQP1, ARCN1, ARF4,
ARF6, ARHGAP17, ARHGAP23, ARPC1A, ARPC1B, ATF6, ATN1, ATP1A1, ATXN10, ATXN2L, B2M, B4GALT5, BAG6, BCAP29, BCR, BEX3, BGN, BMP4, BMP6, BMX, BRD4, BST2, BTN3A3, BZW1, CALCRL,
CALM3, CALR, CANX, CAPRIN1, CAPZA2, CAPZB, CAV1, CAVIN1, CAVIN2, CCDC50, CCDC71L, CCL14, CCL2, CCN1, CCN2, CCNI, CCT3, CD2AP, CD34, CD46, CD63, CDC50A, CDV3, CGGBP1, CHD3,
CHMP4B, CLDN5, CLEC14A, CLIC4, CLK1, CLTA, CLU, CNN3, CNTNAP3B, COL1A2, COL8A1, CORO1B, CORO1C, CPPED1, CPSF6, CSDE1, CTDSP2, CTNNA1, CTSD, CYB5R3, CYFIP1, DDX17, DDX3X, DDX5, DNAJB4,
DNAJB6, DSTN, DYSF, EDN1, EEF1A1, EEF1G, EEF2, EFCAB14, EFEMP1, EID1, EIF1, EIF2AK2, EIF2S2, EIF3CL, EIF3E, EIF3F, EIF3L, EIF4A1, EIF4A2, EIF4B, EIF5, EIF5B, ELK3, ELK4, ENTPD1,
EPAS1, ERMP1, ESAM, EXOC6, EZR, FABP5P11, FADS2, FAM107B, FAM168B, FAM43A, FBLIM1, FCGRT, FLI1, FLOT2, FLRT2, FNBP1, FRY, FTH1, FTL, G3BP2, GABARAP, GALNT1, GASK1B, GIMAP4, GIMAP6,
GIMAP8, GLYR1, GNAS, GNG11, GOLGB1, GPX1, GRB10, GRN, GTF2IP4, GTF3C1, H3-3A, HDGF, HDLBP, HERC2, HERC2P2, HERC2P9, HERC3, HEXB, HHEX, HIF1A, HIRA, HLA-B, HLA-E, HNRNPA2B1, HNRNPA3,
HNRNPC, HNRNPH1, HNRNPK, HNRNPU, HNRNPUL1, HSP90AA1, HSP90AB1, HSP90B1, HSPA4, HSPA5, HSPA9, HSPB1, HYOU1, ID3, IER3, IFI16, IFITM3, IGFBP2, IGFBP4, IL32, IL33, IL6ST, IPO5, IQGAP1, IRF2BP2,
ITM2B, ITPRID2, JPT2, JUP, KAT7, KCTD12, KDELR2, KHDRBS1, KIF1C, KMT2E, KPNB1, LAMC1, LAP3, LAPTM4B, LARP1, LDHB, LEPR, LIMS1, LPCAT2, LRATD2, LRIG3, LRP10, LRRC32, LSM14A, LTA4H,
LUC7L2, MAP4, MAPK1, MARCKS, MARCKSL1, MATR3, MBNL1, MGP, MLLT6, MLXIP, MMRN1, MOGAT1, MORF4L1, MSL1, MT-ATP6, MT-CO1, MT-CO2, MT-CO3, MT-CYB, MT-ND1, MT-ND2, MT-ND3, MT-ND4, MT-ND5, MT-ND6,
MTATP6P1, MTHFD1L, MTRNR2L12, MTUS1, MYO10, MYOF, MZT2B, NAA50, NACA, NARS1, NBPF14, NCOA7, NFIB, NID1, NOLC1, NOMO2, NOMO3, NOP53, NOTCH1, NPM1, NPPC, NR2F2, NRBP1, NRP1, NUCB2,
NUCLEOLIN, NUDT3, NUDT4, NUFIP2, NXN, OAZ1, OSTC, OXA1L, P4HB, PABPC1, PCBP1, PCBP2, PCDH10, PDIA3, PDIA4, PDLIM1, PEDS1-UBE2V1, PFN1, PGM3, PHLDB2, PIM3, PIR, PITPNB, PKN2, PLOD2,
PLS3, PLSCR4, PPIA, PPP1R14B, PPP1R16B, PRCP, PRKAR1A, PRKCH, PRXL2A, PSIP1, PSMA1, PTGES3, PTMA, PTX3, QKI, RAB1A, RAB8B, RALGAPA2, RBBP4, RCN1, RDX, RFK, RGS3, RHOA, RHOB,
RNASE1, RPL10A, RPL11, RPL13A, RPL14, RPL15, RPL18, RPL19, RPL23, RPL26, RPL28, RPL29, RPL32, RPL35A, RPL37, RPL4, RPL41, RPL5, RPL6, RPL7, RPL8, RPL9P8, RPN1, RPS13, RPS15A,
RPS17, RPS19, RPS2, RPS20, RPS23, RPS24, RPS26, RPS27, RPS27A, RPS28, RPS2P5, RPS3A, RPS4X, RPS6, RPS7, RPS8, RPSA, RRBP1, RTN4, S100A10, SAR1A, SARAF, SARS2, SCARA3, SDCBP,
SEC14L1, SEC63, SELENOF, SEPTIN6, SERBP1, SET, SH3D19, SHROOM4, SLC22A5, SLC25A3, SLC25A30, SLC30A5, SLC40A1, SLC7A2, SMN1, SNRNP70, SOD2, SOX18, SOX4, SPTBN1, SRGN, SRRM2, SRSF4, ST13, ST6GAL1,
STAT1, STMN1, STOM, STT3A, STT3B, SWAP70, SZRD1, TACC1, TBC1D4, TBC1D9B, TCEAL9, TCP1, TFPI, TGFBR2, TGM2, THRAP3, TIE1, TIMP2, TJP2, TM4SF1, TM4SF18, TM9SF1, TMBIM6, TMCC3, TMED2,
TMEM123, TNFRSF10B, TNFRSF1B, TOP1, TPT1, TRAM1, TRIM25, TSPAN3, TTC3, TXNDC5, UBB, UBE2D3, UBE2Q1, UBE3C, UCHL1, UQCRB, USP22, USP7, VASH1, VCAM1, VCP, VWF, WARS1, WASF3, WBP2,
WDR1, WNK1, WSB1, WSCD1, YBX1, YBX3, YWHAB, YWHAE
